Set: c-Kit-IN-1_COLO 205
Species: Homo sapiens
Database: Harmonizome dataset Tahoe Therapeutics Tahoe 100M Perturbation Atlas
Description: c-Kit-IN-1 perturbation in COLO 205 cell line (Tahoe Therapeutics)
Set type: drug perturbation
Association: gene-drug perturbation associations by differential expression of gene following drug perturbation
Measurement: gene expression by RNA-seq

Increased expression (100):
CHST11 BTBD9 GCLC PCCA GMDS SNTB1 MSI2 EXT1 MGAT5 TRIO ZNRF3 HSPA9 FNDC3B SLC2A1 ANKRD10 AGAP1 HCN1 TNFRSF19 ASPH FNDC3A SLC7A1 APP NKD1 ZNF292 MCTP1
MYH9 TXNRD1 AKAP13 FHIT PADI1 NUP58 INTS6 RUNX1 HUWE1 CTNNA1 GRIN2B RBM26 SAMD4A RAB7A PATJ IARS1 RAD51B FNIP1 FRMD5 EIF4G3 ERN1 CANX SMAD3 IGF2R TNNC1
NF1 GBE1 GARS1 ZMYM2 AHI1 MYO10 HNRNPU PDZD8 NFAT5 LPP ANXA2 SPTBN1 ANKRD17 IMMP2L ANKRD11 HNRNPC NPAS2 HS2ST1 NPM1 HKDC1 EIF4G1 OGT SLC20A1 SND1 ATXN1
GSK3B MAN1A1 HSP90AB1 BACE2 HSPH1 CLTC TFRC PLIN2 HNRNPA1 GULP1 GRK3 DST ZFAND3 PACSIN2 TOP1 RAB10 SIPA1L2 HSD17B12 WDR43 STK39 HOOK2 LHFPL2 SIPA1L1 HDAC4 WWC1

Decreased expression (100):
B2M, GAPDH, ZMYND8, TPT1, LCN2, HLA-B, IFI6, HSP90B1, PERP, ZBTB20, PTMA, ELF3, C6orf132, FTL, EGR1, TXNIP, AKAP9, RPS6, LOC102724023, GCC2, MT2A, TMSB10, IFI27, GPRC5A, RPLP1,
EZR, N4BP2L2, RPL35A, MX2, KLHL24, UBR2, TOP2A, FTH1, SP100, S100A10, CST3, DSTN, FOS, UBE2B, RPL19, NDRG1, EPSTI1, S100A6, RNF149, KRT19, EIF1, TMPRSS4, SPATS2L, ZFP36L1, TAX1BP1,
PKM, LIMA1, H3-3B, RPS27, MPHOSPH8, IFITM3, NUCB2, RPS8, ARID4B, UBC, TPI1, CLDN4, RPS19, RPLP2, RPL23, RPL31, GOLGB1, PTBP3, IRF1, RB1CC1, ZKSCAN1, RPS29, PARP4, HLA-A, HLA-C,
HLA-E, NUCKS1, IRF2BP2, DIAPH3, ACBD3, NBR1, WASF2, ERRFI1, RPL34, WSB1, P4HB, GNAS, NCKAP5, UQCRB, POTEF, SPINT1, BNIP3L, PPDPF, SMIM14, KLF6, TM4SF1, PMP22, GOLPH3L, SLC12A2, RPS23
